CRCGN011_HEPG2_24H:J01
Homo sapiens, Harmonizome dataset Carcinogenome Chemical Perturbation Carcinogenicity Signatures

2-oxo-1,1-dipropylhydrazine 21.27 um perturbation at 24 h in HEPG2 (Carcinogenome)

Set type: small molecule perturbation
Association: gene-small molecule perturbation associations by differential expression of gene following small molecule perturbation
Measurement: gene expression by L1000 assay

Increased expression (33):
RPP38, LCN2, UBQLN2, SMIM40, ABCC5, STIMATE, ABHD6, NUDT9, MAP3K4, LOC122526780, CGRRF1, CYCS, PRR15L, LSR, SPTAN1, FASTKD5, COL11A1, RALB, ZNF84, HMGA2, ZNF589, RAB21, CNPY3, BMP4, PHKA1,
ILK, BAD, TFG, MEST, TNFAIP6, PSMB1, KIAA0232, ASPN

Decreased expression (47):
ST6GALNAC2, VAT1, CPSF4, IARS2, PKIG, ZMIZ1, HMGCS1, SLC25A13, HMG20B, GRWD1, SPI1, GNL1, MAPK3, CATSPERH, SNCA, HMX1, DDIT4, CDC42SE1, VCX3A, TCF15, WASHC4, ADGRD2, EVX1, RIN1, CYP2R1,
TBKBP1, TRAPPC14, CTNNB1, BBC3, EXTL1, APOBEC3F, SMARCD2, NXF2B, ACYP1, TBC1D31, NUP155, DALRD3, TWNK, BRIX1, TLE6, B4GALT4, GRTP1, EDEM1, PTP4A3, WDR76, BPHL, HDAC7
